LJP005 SKBR3 3H-geldanamycin-0.37
Homo sapiens, Enrichr library LINCS L1000 Chem Pert

Set type: genes differentially expressed after treatment with a drug or compound
Resource: https://clue.io/

Up-regulated or higher (56):
- CITED2 (Cbp/p300 interacting transactivator with ED-rich tail 2)
- KRT18 (keratin 18)
- MT1M (metallothionein 1M)
- TUBB2A (tubulin beta 2A class IIa)
- HSPH1 (heat shock protein family H (Hsp110) member 1)
- BAG3 (BAG cochaperone 3)
- LAMA3 (laminin subunit alpha 3)
- HSPA13 (heat shock protein family A (Hsp70) member 13)
- HSP90AA1 (heat shock protein 90 alpha family class A member 1)
- HSPB1 (heat shock protein family B (small) member 1)
- CASP7 (caspase 7)
- HOXA11 (homeobox A11)
- SLC27A2 (solute carrier family 27 member 2)
- SLC19A2 (solute carrier family 19 member 2)
- MBNL2 (muscleblind like splicing regulator 2)
- RPS4Y1 (ribosomal protein S4 Y-linked 1)
- DCN (decorin)
- RHOB (ras homolog family member B)
- PERP (p53 apoptosis effector related to PMP22)
- HSP90AB1 (heat shock protein 90 alpha family class B member 1)
- CACYBP (calcyclin binding protein)
- TGM2 (transglutaminase 2)
- HSP90B1 (heat shock protein 90 beta family member 1)
- PLIN2 (perilipin 2)
- ADGRG6 (adhesion G protein-coupled receptor G6)
- PDGFC (platelet derived growth factor C)
- LAPTM4B (lysosomal protein transmembrane 4 beta)
- PON2 (paraoxonase 2)
- MICB (MHC class I polypeptide-related sequence B)
- C1QA (complement C1q A chain)
- HOXA10 (homeobox A10)
- GBP2 (guanylate binding protein 2)
- BTG3 (BTG anti-proliferation factor 3)
- HSPA1A (heat shock protein family A (Hsp70) member 1A)
- DST (dystonin)
- DDIT4 (DNA damage inducible transcript 4)
- EDEM1 (ER degradation enhancing alpha-mannosidase like protein 1)
- VAMP8 (vesicle associated membrane protein 8)
- HAL (histidine ammonia-lyase)
- DNAJB4 (DnaJ heat shock protein family (Hsp40) member B4)
- STAR (steroidogenic acute regulatory protein)
- DDIT3 (DNA damage inducible transcript 3)
- DUSP1 (dual specificity phosphatase 1)
- SNX10 (sorting nexin 10)
- AGR2 (anterior gradient 2, protein disulphide isomerase family member)
- PAPSS2 (3'-phosphoadenosine 5'-phosphosulfate synthase 2)
- SERPINH1 (serpin family H member 1)
- RPS11 (ribosomal protein S11)
- DNAJB2 (DnaJ heat shock protein family (Hsp40) member B2)
- CSTA (cystatin A)
- PDE4D (phosphodiesterase 4D)
- HSPA6 (heat shock protein family A (Hsp70) member 6)
- HSPA8 (heat shock protein family A (Hsp70) member 8)
- HERPUD1 (homocysteine inducible ER protein with ubiquitin like domain 1)
- IRS2 (insulin receptor substrate 2)
- DNAJB1 (DnaJ heat shock protein family (Hsp40) member B1)

Down-regulated or lower (48):
FRZB, S100A9, TCF4, SFRP1, HES1, PLAT, CDC25B, CD9, ADRB2, GREM1, TKT, TF, CRABP2, LCN2, BEX4, CHI3L1, CRABP1, GUCY1B1, ACTG2, MYLK, KRT14, GUCY1A1, ID3, INSIG1, ZFP36L2,
ALDH1A3, CP, GRIA2, PCP4, CXCL14, SH3BGRL, NREP, CEACAM5, KLF10, PRKAR2B, GALNT6, CST1, IGFBP6, SPP1, PRKCD, ASPN, PTN, GAS7, LAGE3, CPB1, HDAC9, TFPI2, SNAP25
